CPC017 HEPG2 6H-er 27319 maleate-10.0
Homo sapiens, Enrichr library LINCS L1000 Chem Pert

Set type: genes differentially expressed after treatment with a drug or compound
Resource: https://clue.io/

Up-regulated or higher (86):
ABCD3, ALDH4A1, ALMS1, ARHGAP19, ARHGAP22, B9D2, BBIP1, CALU, CAMK2B, CBLB, CD4, CD68, CDC14A, CDH4, CDK6, CENPM, CEP72, CHRNA2, COCH, COPZ1, CPNE6, DCAF11, DICER1, DTX2, ELOC,
ESR1, FERMT2, FNDC3A, FUT9, GABBR2, GJB3, GORASP2, GPRASP3, GUSBP11, HAX1, HBB, HTR3A, HTR5A, HUS1, ID4, IFNW1, IGSF3, IQCH, ITGA8, ITGBL1, KARS1, KBTBD11, KLHL20, KLK13, KRT4,
LDB3, LETM1, LILRA6, LIMCH1, MFNG, MPP3, NOS2, NOX4, NPL, NR3C1, NR3C2, NRP1, NRXN2, OGT, P2RY2, PEX5, PODNL1, PPFIBP2, PPIA, PPID, PRL, PRPF18, PTMA, PTPN13, PYGL,
SIGLEC8, SMC3, SMYD3, SPICE1, TBX10, TBXA2R, TIMP3, TMED5, WWC2, YIPF1, YWHAH-AS1

Down-regulated or lower (155):
ABRAXAS2, ACADL, ACO2, ADAM10, ADH7, AGO2, ANGPTL2, ANKRD36BP2, ANXA4, APEH, APOE, ARCN1, ARHGAP25, ARHGEF7, ARID1A, ARID5B, ARPC2, ARRB2, ATG3, ATP2C1, ATXN7L1, BBX, BCR, BEX4, BMP15,
BNC2, BSPRY, BTC, BTG3, C3, C5, CA4, CACNB1, CACYBP, CARMIL1, CASP3, CCL5, CCND3, CCR2, CD86, CENPC, CEP85, CHI3L1, CHIC2, COL9A2, COPS8, COPZ2, COQ8A, COQ8B, CRB1,
CSH1, CTF1, CTNND1, CTRL, CUL4B, CXCR1, DHRS9, DICER1, DNAJA3, DNAJB5, DPY19L2P2, DR1, DSN1, EED, EHMT1, ELAC1, EML3, ERC2, ESS2, FBXL12, FNBP1, FOXA2, GABRA4, GALNT2, GDNF,
GHRH, GNA11, GNAS, GOSR1, HADH, HDAC6, HDGFL3, HFE, HMG20B, HROB, HSP90B1, HSPH1, ICAM3, IGHM, JADE2, JMJD6, KAT6A, KHDC4, KIF14, KLHL21, KXD1, LYRM9, MAP2K5, MELK, MNAT1,
NNT, NOP16, NUSAP1, OBSL1, PGRMC1, PLOD2, PLP1, PLS3, PLSCR2, PLSCR3, PLSCR4, PLXDC1, PLXNA1, PLXNB1, PODXL, POLR2J, POLR3F, POP5, PSMD2, PSME2, PSPH, RFC2, RFPL2, RFX1, RHOV,
RNASEH2A, SFN, SGCB, SH3BP5, SIKE1, SKIC2, SLC19A4P, SLC22A1, SLC29A1, SLC30A10, SLC38A6, SLC38A7, SMNDC1, SNAPC3, SOD2, SPAG7, SPINK2, SPN, SPPL2B, SQLE, SRC, SRGN, SRPK3, SSTR3, STAT5B,
TCERG1, TMCO1, USP14, VCAN, ZNF586
